CPC014 NEU 24H-v4877-10.0
Homo sapiens, Enrichr library LINCS L1000 Chem Pert

Set type: genes differentially expressed after treatment with a drug or compound
Resource: https://clue.io/

Up-regulated or higher (113):
REX1BD, EED, TIMP2, C6orf62, GLRA3, RC3H2, HADHB, C19orf53, PRR15L, ATP6V0E1, IL1R1, SORBS3, GCFC2, C1orf54, CA4, KYAT3, ABHD5, ATN1, PWP1, SLC35A1, AIM2, ZNF589, NFIB, DPEP1, UTP14A,
AOC4P, FGFBP1, EZH1, CCND2, EI24, AMBN, BBIP1, OSGIN1, CEP57, ODR4, HDGFL3, DCAF4, IGFBP1, CNOT2, CTDSPL, KLHL21, CD44, NPC1, CSTF2T, HDAC6, HTATSF1, MBNL1, HCG4B, HLA-B, C3,
FGFR2, CDK10, RASA1, EHD1, DLEC1, WASHC4, NALF2, APLP2, ATP7A, KXD1, RFC2, IKBKB, CREB1, CCL25, CRYBA2, ABHD4, ADRA1A, DUSP22, ALDOB, HEMK1, ATG9A, DNAH3, BTC, GPATCH8, GDI2,
KCNK1, ETF1, SPR, RAD50, AGAP1, ANKRD10, ECEL1, EGFR, ARHGAP44, HOMER2, P4HA2, CD84, DSP, CYP2C18, ABHD2, DAP, GPR132, SMC1A, URI1, TAF1A, GAA, ART1, ARPC3, ATAD3A, LAP3,
CELA3B, FBXW10B, MPC2, SYK, GRIK5, JADE2, HMG20B, H2BC21, GRIK2, ELK4, ACTMAP, FOXP3, ABRAXAS2

Down-regulated or lower (145):
- DBR1 (debranching RNA lariats 1)
- SNCA (synuclein alpha)
- NET1 (neuroepithelial cell transforming 1)
- TAPBPL (TAP binding protein like)
- KCNK7 (potassium two pore domain channel subfamily K member 7)
- AHCYL2 (adenosylhomocysteinase like 2)
- COPS2 (COP9 signalosome subunit 2)
- NRXN2 (neurexin 2)
- CALR (calreticulin)
- PPFIBP2 (PPFIB scaffold protein 2)
- KBTBD11 (kelch repeat and BTB domain containing 11)
- NR3C1 (nuclear receptor subfamily 3 group C member 1)
- CMAS (cytidine monophosphate N-acetylneuraminic acid synthetase)
- AKR7A2 (aldo-keto reductase family 7 member A2)
- CALU (calumenin)
- LMF2 (lipase maturation factor 2)
- HLTF (helicase like transcription factor)
- DST (dystonin)
- CDC42 (cell division cycle 42)
- KIFBP (kinesin family binding protein)
- HOXB8 (homeobox B8)
- ABCD3 (ATP binding cassette subfamily D member 3)
- CENPC (centromere protein C)
- COL11A1 (collagen type XI alpha 1 chain)
- PPBP (pro-platelet basic protein)
- SYNGR3 (synaptogyrin 3)
- ASF1A (anti-silencing function 1A histone chaperone)
- DEFB1 (defensin beta 1)
- CLTA (clathrin light chain A)
- ASPH (aspartate beta-hydroxylase)
- PPIA (peptidylprolyl isomerase A)
- INSRR (insulin receptor related receptor)
- DTX3 (deltex E3 ubiquitin ligase 3)
- BATF (basic leucine zipper ATF-like transcription factor)
- DAPK3 (death associated protein kinase 3)
- ADCK2 (aarF domain containing kinase 2)
- APOOL (apolipoprotein O like)
- DCSTAMP (dendrocyte expressed seven transmembrane protein)
- QKI (QKI, KH domain containing RNA binding)
- ARHGAP22 (Rho GTPase activating protein 22)
- PRDX6 (peroxiredoxin 6)
- CRYBB1 (crystallin beta B1)
- KCNQ2 (potassium voltage-gated channel subfamily Q member 2)
- CNOT4 (CCR4-NOT transcription complex subunit 4)
- GPR85 (G protein-coupled receptor 85)
- SUB1 (SUB1 regulator of transcription)
- NQO1 (NAD(P)H quinone dehydrogenase 1)
- ATXN10 (ataxin 10)
- ITM2B (integral membrane protein 2B)
- CIB2 (calcium and integrin binding family member 2)
- DNAJC1 (DnaJ heat shock protein family (Hsp40) member C1)
- CRK (CRK proto-oncogene, adaptor protein)
- CRISP3 (cysteine rich secretory protein 3)
- LSR (lipolysis stimulated lipoprotein receptor)
- RPL39L (ribosomal protein L39 like)
- ACKR1 (atypical chemokine receptor 1 (Duffy blood group))
- ATP8A1 (ATPase phospholipid transporting 8A1)
- CLINT1 (clathrin interactor 1)
- CASQ2 (calsequestrin 2)
- SPIDR (scaffold protein involved in DNA repair)
- GNB5 (G protein subunit beta 5)
- COL16A1 (collagen type XVI alpha 1 chain)
- GRIN1 (glutamate ionotropic receptor NMDA type subunit 1)
- CBFA2T2 (CBFA2/RUNX1 partner transcriptional co-repressor 2)
- ZNHIT6 (zinc finger HIT-type containing 6)
- DYRK2 (dual specificity tyrosine phosphorylation regulated kinase 2)
- CAST (calpastatin)
- SNTB2 (syntrophin beta 2)
- GAPDH (glyceraldehyde-3-phosphate dehydrogenase)
- FZD9 (frizzled class receptor 9)
- CASC3 (CASC3 exon junction complex subunit)
- C2CD2L (C2CD2 like)
- BICD1 (BICD cargo adaptor 1)
- DNPH1 (2'-deoxynucleoside 5'-phosphate N-hydrolase 1)
- LDLRAP1 (low density lipoprotein receptor adaptor protein 1)
- ZNF862 (zinc finger protein 862)
- GFPT1 (glutamine--fructose-6-phosphate transaminase 1)
- IDH2 (isocitrate dehydrogenase (NADP(+)) 2)
- DENND1C (DENN domain containing 1C)
- EFCAB11 (EF-hand calcium binding domain 11)
- DOCK9 (dedicator of cytokinesis 9)
- WASF3 (WASP family member 3)
- NAXD (NAD(P)HX dehydratase)
- AJAP1 (adherens junctions associated protein 1)
- EPHX2 (epoxide hydrolase 2)
- MOG (myelin oligodendrocyte glycoprotein)
- GRM1 (glutamate metabotropic receptor 1)
- ITSN2 (intersectin 2)
- SIGLEC8 (sialic acid binding Ig like lectin 8)
- CCL5 (C-C motif chemokine ligand 5)
- COLEC11 (collectin subfamily member 11)
- CELF2 (CUGBP Elav-like family member 2)
- IFNW1 (interferon omega 1)
- APPBP2 (amyloid beta precursor protein binding protein 2)
- RAI14 (retinoic acid induced 14)
- TNK2 (tyrosine kinase non receptor 2)
- APOE (apolipoprotein E)
- SMYD3 (SET and MYND domain containing 3)
- CLTCL1 (clathrin heavy chain like 1)
- HUS1 (HUS1 checkpoint clamp component)
- WWOX (WW domain containing oxidoreductase)
- ACO2 (aconitase 2)
- HSPA13 (heat shock protein family A (Hsp70) member 13)
- DCAF11 (DDB1 and CUL4 associated factor 11)
- EIF1AX (eukaryotic translation initiation factor 1A X-linked)
- STAMBP (STAM binding protein)
- EPAS1 (endothelial PAS domain protein 1)
- CDC14A (cell division cycle 14A)
- ELAVL1 (ELAV like RNA binding protein 1)
- EML3 (EMAP like 3)
- CD36 (CD36 molecule (CD36 blood group))
- CDK9 (cyclin dependent kinase 9)
- MAB21L1 (mab-21 like 1)
- CCHCR1 (coiled-coil alpha-helical rod protein 1)
- SEC61A2 (SEC61 translocon subunit alpha 2)
- PGRMC1 (progesterone receptor membrane component 1)
- CHRDL1 (chordin like 1)
- ZSCAN18 (zinc finger and SCAN domain containing 18)
- CAPN6 (calpain 6)
- GCLC (glutamate-cysteine ligase catalytic subunit)
- ZNF821 (zinc finger protein 821)
- CCDC25 (coiled-coil domain containing 25)
- CFLAR (CASP8 and FADD like apoptosis regulator)
- CADM4 (cell adhesion molecule 4)
- AMD1 (adenosylmethionine decarboxylase 1)
- KXD1 (KxDL motif containing 1)
- ARHGAP19 (Rho GTPase activating protein 19)
- PIK3R3 (phosphoinositide-3-kinase regulatory subunit 3)
- COA1 (cytochrome c oxidase assembly factor 1)
- ZNF91 (zinc finger protein 91)
- HNRNPD (heterogeneous nuclear ribonucleoprotein D)
- IER3 (immediate early response 3)
- CIZ1 (CDKN1A interacting zinc finger protein 1)
- FGFR3 (fibroblast growth factor receptor 3)
- DLGAP4 (DLG associated protein 4)
- PUF60 (poly(U) binding splicing factor 60)
- WDR83OS (WD repeat domain 83 opposite strand)
- ZNF83 (zinc finger protein 83)
- ULK2 (unc-51 like autophagy activating kinase 2)
- HFE (homeostatic iron regulator)
- GABRR2 (gamma-aminobutyric acid type A receptor subunit rho2)
- ZSCAN2 (zinc finger and SCAN domain containing 2)
- ATG12 (autophagy related 12)
- CDC16 (cell division cycle 16)
- FFAR2 (free fatty acid receptor 2)
